Pifithrin-Alpha
Homo sapiens, Enrichr library LINCS L1000 Chem Pert Consensus Sigs

Set type: genes differentially expressed after treatment with a drug or compound
Resource: https://maayanlab.cloud/sigcom-lincs/#/Download

Up-regulated or higher (249):
ABCF3, ACBD3, AK1, ALCAM, ALDH7A1, ANXA1, APOLD1, AREG, ARHGDIA, ARID1A, ARID5B, ARSJ, ARTN, ASPH, ASPM, ASS1, ATN1, ATP1A1, ATP8B1, ATXN10, AUTS2, BAG6, BCL7A, BICC1, BIRC5,
BRD4, BUB1, BUB1B, CA12, CA2, CAD, CADM1, CAMP, CAMSAP2, CAP2, CBS, CBX5, CBX6, CCL2, CCL22, CCNA2, CCND3, CD74, CDC20, CDC25B, CDC50A, CDH11, CDK1, CDK14, CDK2,
CDK9, CDKN1B, CENPE, CERK, CHD9, CHST3, CIT, CIZ1, CLTC, CNN2, CNPY3, COG7, CRABP1, CRABP2, CROT, CTSD, CXCL12, CYP1B1, DCBLD2, DDR2, DDX21, DEK, DLC1, DLGAP5, DNMT1,
DUSP2, EGR2, EHD4, EIF4G1, EIF5B, ELN, EMP2, ENG, EPB41L2, FABP4, FAM120A, FKBP10, FNDC3B, FOSB, FOSL1, FOXM1, FPGS, FRYL, FST, FUT1, GLS, GMNN, GRAMD2B, GSPT1, GSTM3,
GTSE1, HNRNPA2B1, HNRNPAB, HNRNPH3, HNRNPR, HOXC10, HOXC6, HSPA4, ID2, IER3, IGFBP4, IGLL1, INTS1, IRS1, ITGA2, IVNS1ABP, KIF11, KIFC1, KLF4, KLF9, KPNA2, KTN1, LAMP3, LARP1, LGALS3BP,
LMNB1, LOXL1, LPXN, LRRC41, LRRN3, MACF1, MAD2L1, MAGED1, MATR3, MBNL2, MET, MKI67, MMP8, MTR, MVP, MX1, MXRA8, MYBL1, MYBL2, MYOF, NELL2, NES, NFATC4, NPY1R, NR4A2,
NRP1, NTRK2, NUP62, NUSAP1, NYNRIN, OBSL1, PARM1, PDGFD, PDLIM7, PEG10, PENK, PEX6, PHLDA1, PIK3CA, PIP, PKM, PLK1, POLD1, POSTN, PPP3CA, PRC1, PRDX2, PRKACA, PRKCSH, PRKD3,
PRPF4, PRR11, PTGS2, RAB14, RAB31, RAD23B, RAD54B, RBM26, RHOBTB3, RRM1, RRM2, RUNX1, SDC2, SEC23A, SELENBP1, SGK1, SLC17A9, SLC26A2, SLC2A1, SLC38A1, SLC38A10, SLC39A8, SLC43A3, SLC4A1, SMAD3,
SMARCB1, SMC1A, SMC2, SOX4, SPATA20, SPDL1, SPRY2, SPTAN1, STARD7, STC2, SUPT16H, SUPV3L1, SUV39H1, TCAF1, TCF7L1, TCN1, TFAP2C, TFF1, TFPI2, TFRC, TGFB1, TGFBI, THBS1, TIPARP, TLN1,
TNC, TNFRSF11B, TOP2A, TPBG, TPD52L1, TPM4, TRIM2, TSPYL5, TTC3, TUBB, TUBG1, TYMS, UBE2C, UGT2B15, UGT2B17, USP13, VGLL4, WEE1, ZFAND5, ZNF160, ZNF331, ZNF580, ZWINT, ZYX

Down-regulated or lower (241):
AACS, ABLIM1, ABLIM3, ACACA, ACAD8, ACSL3, ADAMDEC1, AIF1, AK4, AKR1B10, AKR1C3, AKR7A2, ALDH1A1, ALDOC, APLP2, APOC1, AQP1, AQP9, ASAH1, ASRGL1, ATP2B1, ATP6V1B2, ATP6V1D, BAG3, BBOX1,
BCHE, BCL2A1, BHLHE40, BLVRA, C1QB, C1S, C3, CCNG2, CCR1, CD14, CD163, CD9, CD93, CETN2, CFB, CFD, CHIC2, CHRDL1, CKS2, CLDN10, CLEC7A, CLU, COMMD3, COX7B, CRBN,
CRCT1, CRIP1, CRISPLD2, CST3, CSTA, CXCL10, CXCL13, CXCL9, CXCR2, CYB5A, CYP51A1, DCLK1, DCN, DDHD2, DDIT3, DHCR24, DHCR7, DNAJA3, DNAJB1, DNAJB9, DUSP11, EAPP, FASTKD5, FCER1G, FCGR2A,
FCGR2C, FCGR3B, FDFT1, FDPS, FGL2, FILIP1L, FNTA, FPR1, FTH1, FXYD6, GABARAPL2, GALNT12, GCH1, GIMAP4, GLB1L2, GLRX, GLUL, GMFG, GNPDA1, GSAP, GSTO1, GTF2B, GZMA, HBP1, HERPUD1,
HEXB, HMGCR, HMGCS1, HMOX1, HOPX, HPSE, HSBP1, HSPA1A, HSPA6, HSPA8, IDI1, IFI30, IGF2BP3, IL15, IL18, IMPA2, INSIG1, IRF1, ITGAE, KDM7A, KLK10, KLK5, KLK6, KLK8, LAT2,
LGALS2, LMCD1, LMO2, LMO4, LPIN1, LRIF1, LSS, LST1, LYRM1, LZTFL1, MAFB, ME1, MGAM, MRPL48, MRPS30, MS4A4A, MS4A6A, MSMO1, MT1E, MT1F, MT1G, MT1M, MTUS1, MXI1, MYCL,
NAMPT, NAT1, NIT2, NMU, NNMT, NOP53, NPC2, NPL, NSDHL, NSL1, ORC4, OSER1, P2RY13, P2RY14, PCK1, PCSK6, PDLIM3, PDZK1IP1, PEPD, PI3, PKIG, PLAAT4, PLBD1, PMAIP1, POLR1D,
PPBP, PPIC, PPL, PRDX4, PRKAR2B, PROM1, PSAP, PTPRN2, QDPR, RAB25, RALB, RGS10, RGS2, RPS5, RXRA, S100A12, S100A8, S100A9, S100P, SAT1, SC5D, SCD, SELENOW, SERPINA1, SERPINB4,
SERPINB6, SERPINB9, SERPINF1, SERPING1, SESN1, SFRP4, SLA, SLC30A1, SLC7A7, SMYD3, SOD2, SPARCL1, SQLE, SRC, SSR4, STK39, STX3, TBPL1, TFPI, TMC5, TNFAIP2, TNFSF10, TNFSF9, TOX3, TPD52L2,
TPPP3, TPSAB1, TRAPPC3, TSC22D3, TSPAN7, TTC17, TUBB2A, TXNIP, TYROBP, UBE2L6, UFM1, UQCR11, VNN1, VPS37C, VSIG4, ZNF586
